Organism: Mus musculus
Source: Enrichr library RummaGEO DrugPerturbations 2025
Set type: genes differentially expressed after treatment with a drug or compound
Resource: https://rummageo.com/

Up-regulated or higher (803):
6430548M08Rik, A4galt, Abcg2, Abhd2, Abi2, Ablim1, Ace, Ache, Acot6, Actr5, Adam8, Adamts17, Adgra1, Adprhl1, Aggf1, Agtrap, Ahnak2, Aif1l, Akip1, Aldh3a1, Alg6, Alox12, Angpt4, Ankrd1, Ankrd2,
Anpep, Anxa2, Anxa4, Anxa9, Aopep, Ap3m2, Apbb1, Apobec1, APOBEC3H, Aprt, Arf3, Arf6, Arhgdig, Arhgef2, Arhgef5, Arl6ip5, Armc2, Armh4, Arpc2, Arpc3, Arpp19, Arpp21, Ass1, Astl, Atat1,
Atf6b, Atosb, Atp1b4, Atp5if1, Atp6ap2, Atp6v0d2, Atp6v1a, Atp6v1g2, Atxn10, Avpi1, B2m, B3gnt3, Baiap2, Bak1, Basp1, Bbc3, Bcam, Bcl10, Bcl11b, Bean1, Begain, Bex2, Bgn, Bicc1, Bin3,
Brms1, Btg1, Cacng1, Cacng4, Cadm1, Camta1, Cand1, Capg, Capns1, Cavin4, Cbr3, Ccdc136, Ccdc163, Ccdc33, Ccdc59, Ccdc80, Ccdc88a, Ccdc88b, Ccl17, Ccl22, Ccn1, Ccndbp1, Ccnl1, Ccr7, Cd109,
Cd151, Cd276, Cd40, Cd47, Cd63, Cd68, Cd74, Cd82, Cdc42se1, Cdh13, Cdh3, Cdk6, Cdkn1a, Cers6, Cfap126, Cfap45, Cgref1, Chchd4, Chd9, Chodl, Chpf, Chrna1, Chrnb1, Chrnd, Chrne,
Chrng, Cilp, Clptm1l, Cmas, Cmtm7, Cnksr1, Cnot4, CNTNAP5, Col19a1, Col8a1, Colec12, Colq, Coq8b, Cox19, Cpne2, Cpxm1, Crabp2, Crip2, Crip3, Crispld1, Crispld2, Crlf1, Cryab, Cspg5, Csrp3,
Cst6, Cstb, Ctsw, Ctsz, Cttn, Cx3cl1, Cyb5r3, Cybc1, Cysltr2, Dapk1, Dbnl, Dclk1, Dcn, Dctn5, Ddb1, Degs1, Dennd1c, Des, Dgkh, Diaph1, Dipk1c, Dlgap4, Dnajc2, Dnal4, Dnase1l3,
Dnase2a, Dnm2, Dntt, Dpm3, Dpp3, Dppa5a, Dusp18, Dusp2, Dusp29, Dusp5, Dync1i1, Dync2i1, Dysf, Eaf1, Ecm2, Eda2r, Eef1akmt3, Efhd2, Egln3, Egr1, Egr2, Egr3, Ehd4, Eid1, Elovl1,
Elp6, Emp2, Enah, Enkur, Enpp1, Entpd2, Nbl1, Ephb1, Ephb2, Erbb2, Erich1, Esd, Esrrg, Exoc3l, Exoc3l4, F2r, Faap20, Fam110d, Fam131c, Fam171b, Fam222b, Fam229b, Fam234a, Fam81a, Fat1,
Fbln1, Fbxl13, Fbxl19, Fbxo10, Fbxo24, Fdx2, Fetub, Fgf21, Fgl2, Fhl2, Fhl3, Flt3, Fnbp1, Fndc10, Frem1, Frem2, Frmd8, Frrs1, Fst, Fut7, Fxyd1, Rufy3, Fzd6, Gab2, Gab3,
Gabarap, Gal3st3, Gal3st4, Galns, Galnt10, Galnt17, Galnt4, Galnt7, Gas6, Gask1b, Gdf11, Ghdc, Gins2, Glb1, Glg1, Gltp, Gna12, Gnb1, Gnb3, Gng13, Gp1bb, Gpnmb, Gpr162, Gpr183, Gria3,
Gss, Gucy1a2, Gusb, Gzma, H3-3B, Hbegf, Hes1, Hes6, Hexa, Hexb, Hid1, Hip1r, HLA-DOA, HLA-DQA1, Hlx, Hmcn2, Hmga1, Hmgn3, Cpd, Hoxb1, Hps1, Hs1bp3, Hsf2bp, Hspb1, Hspb7,
Hspb8, Htatip2, Hypk, Id2, Ifi30, Ifi35, Ifnlr1, Ift122, Ift43, Ift81, Igfbp2, Igflr1, Igsf1, Il11ra1, Il17d, Il20rb, Il34, Inpp5d, Insm2, Ints9, Irak2, Irx3, Itga2b, Itga7, Itgb7,
Itih2, Itm2c, Ivl, Izumo4, Junb, Kcne5, Kcnk16, Kctd1, Kctd17, Kdelr1, KIAA0930, Mpp1, Kif5c, Klc1, Klf5, Klhdc8a, Klhl32, Klhl40, Klrg1, Krt18, Krt78, Krt8, Krt80, Lamtor1, Lbh,
Nrl, Ldlrad3, Ldlrap1, Leprotl1, Lgals1, Lgals3, Lgmn, Lin37, Lingo1, Lix1l, Lmcd1, Lmna, Lmo1, Lpar1, Lrfn3, Lrp2, Lrp8, Lrrn1, Lrrn2, Lsamp, Lsm10, Lsm5, Ltbp1, Ly9, Lypd1,
Fez1, Mab21l2, Mab21l3, Macf1, Maged2, Magee1, Magohb, Maml2, Maml3, Map1a, Map1b, Mapk15, Matcap1, Mdfi, Me2, Meaf6, Med11, Mef2c, Meis3, Mesp2, Mettl27, Mfap4, Mfap5, Mgp, Mical1,
Micall2, Micu1, Mid2, Mllt11, Mmp12, Mpv17l, Mrc2, Msln, Msn, Mss51, Msto1, Msx1, Mt3, Mt4, Mtdh, Mtnr1b, Mustn1, Mvp, Mxra8, Mycbp2, Mycl, Myd88, Myh3, Myh8, Myl12b,
Myl4, Mymk, Myo1a, Myog, Myom3, Nab2, Nagk, Nap1l1, Napb, Ncam1, Ncbp1, Nccrp1, Ncf2, Ncmap, Ncs1, Ndrg4, Ndufaf2, Nek8, Nemf, Nes, Nfatc2, Nfkb2, Nfkbie, Ngef, Nherf1,
Nhsl3, Niban2, Nipal2, Nlrc3, Nmrk2, Nmt2, Arc, Nol3, Nox4, Npdc1, Nphs2, Npnt, Tec, Nras, Nrip2, Nsa2, Nsmf, Nt5c, Ntaq1, Nucb1, Nudt16, Nudt16l1, Nup93, Nupr1, Nxn, Nxt1,
Odf1, Olfm1, Opn1sw, Or4q3, Or51a7, Or8i2, Orai2, Ormdl2, Osbpl3, Ost4, Ostf1, P2rx5, P3h1, Pak2, Pakap, Palm, Paqr8, Parvg, Pbdc1, Pcbd1, Pcdh1, Pcdh7, Pcsk5, Pdcd1lg2, Pde6h,
Pdgfrb, Pdgfrl, Pdlim2, Penk, Pgm5, Phex, Phlda1, Pianp, Pigh, Pin4, Pkig, Pkp3, Plaat3, Plbd2, Pld3, Plekha2, Plekhg5, Plekho1, Plet1, Plk2, Plod1, Plod2, Plp2, Plxnb2, Poglut1,
Polr2g, Polr3h, Pomp, Pon2, Ppfibp2, Ppib, Ppp1r9b, Ppt1, Prdx1, Prdx5, Prf1, Prkag3, Prkar1a, Prkcg, Prmt1, Prmt2, Prom2, Prr32, Prune2, Psma4, Psmb1, Psmd13, Psmd8, Psmg4, Ptger4,
Ptgs1, Ptk7, Ptpn2, Ptprq, Ptrh1, Pum3, Pus1, Pycr2, Qng1, Qsox1, Qtgal, Rab11fip5, Rab13, Rab14, Rab15, Rab20, Rab31, Rab44, Rab4b, Rapgef4, Raph1, Rarres1, Rasgef1b, Rassf7, Rbbp4,
Rbfox3, Rbm45, Rbms1, Rcan1, Rdh5, Reep2, Reep3, Rela, Relb, Renbp, Rexo2, Rhoc, Rhod, Rhog, Rin1, Rassf4, Rnd2, Rnf183, Rnh1, Rogdi, Rrad, Rras, Runx1, Runx3, S100a10,
S100a13, S100a3, S100a4, S1pr2, Sack1g, Samhd1, Sap30, Sbk2, Sbk3, Sbno2, Sccpdh, Scn3a, Sct, Sctr, Sdc1, Sdcbp, Sec11c, Sema6a, Septin1, Septin5, Septin9, Serinc2, Serpinf1, Sertad1, Sf3a3,
Sf3b6, Sgcd, Sgms2, Spp1, Sgpp1, Sh2d4a, Sh2d6, Sh3bgrl3, Sh3bp2, Shank1, Shc3, Shc4, Shisal1, Shkbp1, Shld1, Sidt1, Slc12a4, Slc17a7, Slc18a1, Slc23a3, Slc24a1, Slc25a45, Slc29a1, Slc2a6, Slc30a2, Slc30a3,
Slc37a2, Slc43a2, Slc49a3, Slc4a3, Slc4a7, Slc50a1, Slc8b1, Slc9b2, Slit3, Sln, Smarca1, Smarcb1, Smim3, Smpx, Sms, Smtnl1, Snai3, Snapc1, Sncg, Snrpe, Soat1, Sox11, Sox4, Sox9, Spink2,
Spink5, Spsb2, Srd5a3, Srpk1, Srrd, Srrm4, Srsf6, Srxn1, Ssmem1, St6gal1, St8sia2, Stambp, Stap2, Stk36, Stmp1, Stn1, Stom, Stx11, Supt3, Svep1, Syn1, Tac2, Tac4, Tal2, Taok3,
Tbc1d10a, Tbcb, Tbcc, Tbx10, Tbx18, Tcaf1, Tead4, Tekt1, Terb1, Tgfb1, Tgfb2, Thbs4, Thpo, Thyn1, Tifab, Timp1, Tjp2, Tlr2, Tm7sf3, Tmbim1, Tmbim4, Tmc6, Tmed9, Tmem119, Tmem138,
Tmem151a, Tmem158, Tmem176a, Tmem176b, Tmem19, Tmem229b, Tmem230, Tmem273, Tmem50a, Tmem53, Tnfrsf1a, Tnfrsf1b, Tnfsf12, Tnni3, Tnnt2, Tomm7, Tor3a, Tppp3, Tram1, Trappc14, Trem2, Trib1, Trim29, Trim46, Trnau1ap,
Tro, Trpm2, Tsc22d1, Tsc22d4, Tshz2, Tslp, Tspan15, Tspan17, Tspo, Ttc9, Ttll12, Tuba1c, Tubb2a, Tubb6, Tulp3, Txn1, Uap1l1, Ubash3b, Ube2n, Ubxn4, Uchl1, Uck2, Ucp2, Uimc1, Vac14,
Vangl1, Vcf1, Vsig2, Vsir, Wdfy4, Wdr38, Wipi1, Xcr1, Xirp1, Yif1a, Ywhaz, Zbtb8os, Zdhhc12, Zdhhc18, Zfc3h1, Zfp318, Zfp329, Zfp365, Zfp385c, Zfp414, Zfp579, Zfp593, Zfp696, Zfp703, Zmat1,
Zrsr2

Set: GSE120336 0 V 2 TAMOXIFEN MOUSE
Study: GSE120336
